# ULK-101_SHP-77

Organism: Homo sapiens
Source: Harmonizome dataset Tahoe Therapeutics Tahoe 100M Perturbation Atlas
Set type: drug perturbation
Association: gene-drug perturbation associations by differential expression of gene following drug perturbation
Measurement: gene expression by RNA-seq

ULK-101 perturbation in SHP-77 cell line (Tahoe Therapeutics)

Increased expression (100):
- MCL1 (MCL1 apoptosis regulator, BCL2 family member)
- STC1 (stanniocalcin 1)
- RORA (RAR related orphan receptor A)
- NR3C1 (nuclear receptor subfamily 3 group C member 1)
- SMOC1 (SPARC related modular calcium binding 1)
- DOCK5 (dedicator of cytokinesis 5)
- ST18 (ST18 C2H2C-type zinc finger transcription factor)
- GBE1 (1,4-alpha-glucan branching enzyme 1)
- HIVEP2 (HIVEP zinc finger 2)
- ERRFI1 (ERBB receptor feedback inhibitor 1)
- DNAJC3 (DnaJ heat shock protein family (Hsp40) member C3)
- GRB10 (growth factor receptor bound protein 10)
- MCTP1 (multiple C2 and transmembrane domain containing 1)
- CAMK1D (calcium/calmodulin dependent protein kinase ID)
- LCOR (ligand dependent nuclear receptor corepressor)
- EGFR (epidermal growth factor receptor)
- ZSWIM6 (zinc finger SWIM-type containing 6)
- DGKD (diacylglycerol kinase delta)
- BNIP3L (BCL2 interacting protein 3 like)
- APP (amyloid beta precursor protein)
- AKAP13 (A-kinase anchoring protein 13)
- ANKRD36C (ankyrin repeat domain 36C)
- PSME4 (proteasome activator subunit 4)
- RPS6KA3 (ribosomal protein S6 kinase A3)
- RNF144A (ring finger protein 144A)
- USP34 (ubiquitin specific peptidase 34)
- NFAT5 (nuclear factor of activated T cells 5)
- FNDC3A (fibronectin type III domain containing 3A)
- SETX (senataxin)
- KIF26B (kinesin family member 26B)
- SLC4A7 (solute carrier family 4 member 7)
- NBAS (NBAS subunit of NRZ tethering complex)
- EFNA5 (ephrin A5)
- MSN (moesin)
- GOLPH3 (golgi phosphoprotein 3)
- ASPH (aspartate beta-hydroxylase)
- AHR (aryl hydrocarbon receptor)
- BIRC6 (baculoviral IAP repeat containing 6)
- HOMER1 (homer scaffold protein 1)
- TOP1 (DNA topoisomerase I)
- EP300 (EP300 lysine acetyltransferase)
- GON4L (gon-4 like)
- CHD1 (chromodomain helicase DNA binding protein 1)
- COA1 (cytochrome c oxidase assembly factor 1)
- TRIO (trio Rho guanine nucleotide exchange factor)
- AGO2 (argonaute RISC catalytic component 2)
- SNAP25 (synaptosome associated protein 25)
- EEF1A1 (eukaryotic translation elongation factor 1 alpha 1)
- ATP2A2 (ATPase sarcoplasmic/endoplasmic reticulum Ca2+ transporting 2)
- SVIL (supervillin)
- STAT3 (signal transducer and activator of transcription 3)
- ARHGAP21 (Rho GTPase activating protein 21)
- FBXO32 (F-box protein 32)
- NR2C2 (nuclear receptor subfamily 2 group C member 2)
- COPA (coat protein complex I subunit alpha)
- APBB2 (amyloid beta precursor protein binding family B member 2)
- MBNL2 (muscleblind like splicing regulator 2)
- ARFGEF1 (ARF guanine nucleotide exchange factor 1)
- NDUFAF6 (NADH:ubiquinone oxidoreductase complex assembly factor 6)
- SIK3 (SIK family kinase 3)
- ARFGEF3 (ARFGEF family member 3)
- CTBP2 (C-terminal binding protein 2)
- ARIH1 (ariadne RBR E3 ubiquitin protein ligase 1)
- MYCBP2 (MYC binding protein 2)
- DCBLD2 (discoidin, CUB and LCCL domain containing 2)
- ZC3H11A (zinc finger CCCH-type containing 11A)
- BRAF (B-Raf proto-oncogene, serine/threonine kinase)
- SMC5 (structural maintenance of chromosomes 5)
- NUFIP2 (nuclear FMR1 interacting protein 2)
- NEDD4L (NEDD4 like E3 ubiquitin protein ligase)
- NANOS1 (nanos C2HC-type zinc finger 1)
- PCMTD1 (protein-L-isoaspartate (D-aspartate) O-methyltransferase domain containing 1)
- CERT1 (ceramide transporter 1)
- HIVEP1 (HIVEP zinc finger 1)
- PACSIN2 (protein kinase C and casein kinase substrate in neurons 2)
- SIK2 (salt inducible kinase 2)
- MPRIP (myosin phosphatase Rho interacting protein)
- FNDC3B (fibronectin type III domain containing 3B)
- CREBRF (CREB3 regulatory factor)
- MYO6 (myosin VI)
- SKI (SKI proto-oncogene)
- CLTC (clathrin heavy chain)
- FAM13A (family with sequence similarity 13 member A)
- SCAF8 (SR-related CTD associated factor 8)
- FOCAD (focadhesin)
- PPP6R3 (protein phosphatase 6 regulatory subunit 3)
- NF1 (neurofibromin 1)
- TENT5A (terminal nucleotidyltransferase 5A)
- ASAP1 (ArfGAP with SH3 domain, ankyrin repeat and PH domain 1)
- ETV6 (ETS variant transcription factor 6)
- CHGB (chromogranin B)
- MMAB (metabolism of cobalamin associated B)
- STXBP5 (syntaxin binding protein 5)
- ZNF451 (zinc finger protein 451)
- RAB5A (RAB5A, member RAS oncogene family)
- CYRIB (CYFIP related Rac1 interactor B)
- ANKRD17 (ankyrin repeat domain 17)
- ERN1 (endoplasmic reticulum to nucleus signaling 1)
- SMCHD1 (structural maintenance of chromosomes flexible hinge domain containing 1)
- LIN52 (lin-52 DREAM MuvB core complex component)

Decreased expression (100):
- PTMA (prothymosin alpha)
- HSP90AA1 (heat shock protein 90 alpha family class A member 1)
- CALCA (calcitonin related polypeptide alpha)
- FTL (ferritin light chain)
- GAPDH (glyceraldehyde-3-phosphate dehydrogenase)
- RPS21 (ribosomal protein S21)
- NALF1 (NALCN channel auxiliary factor 1)
- PDE10A (phosphodiesterase 10A)
- MT2A (metallothionein 2A)
- ENO1 (enolase 1)
- RPS3 (ribosomal protein S3)
- RPL26 (ribosomal protein L26)
- RIMS2 (regulating synaptic membrane exocytosis 2)
- RPL8 (ribosomal protein L8)
- S100A9 (S100 calcium binding protein A9)
- IFI6 (interferon alpha inducible protein 6)
- IGFBP2 (insulin like growth factor binding protein 2)
- RPS6 (ribosomal protein S6)
- RPL37A (ribosomal protein L37a)
- SNTG1 (syntrophin gamma 1)
- TMSB10 (thymosin beta 10)
- ATP5F1E (ATP synthase F1 subunit epsilon)
- RPLP1 (ribosomal protein lateral stalk subunit P1)
- EIF4A1 (eukaryotic translation initiation factor 4A1)
- PEG10 (paternally expressed 10)
- ISG15 (ISG15 ubiquitin like modifier)
- RPS8 (ribosomal protein S8)
- HNRNPA2B1 (heterogeneous nuclear ribonucleoprotein A2/B1)
- UQCRB (ubiquinol-cytochrome c reductase binding protein)
- RPL23 (ribosomal protein L23)
- RPS19 (ribosomal protein S19)
- SLC7A2 (solute carrier family 7 member 2)
- TENM1 (teneurin transmembrane protein 1)
- ACTG1 (actin gamma 1)
- SYT1 (synaptotagmin 1)
- RPL37 (ribosomal protein L37)
- TOP2A (DNA topoisomerase II alpha)
- RPL38 (ribosomal protein L38)
- VGF (VGF nerve growth factor inducible)
- RPS16 (ribosomal protein S16)
- GNAS (GNAS complex locus)
- RPL36 (ribosomal protein L36)
- CENPF (centromere protein F)
- RPL32 (ribosomal protein L32)
- RPS5 (ribosomal protein S5)
- RPL11 (ribosomal protein L11)
- RPL35 (ribosomal protein L35)
- NUCKS1 (nuclear casein kinase and cyclin dependent kinase substrate 1)
- NKAIN2 (sodium/potassium transporting ATPase interacting 2)
- RPL7 (ribosomal protein L7)
- TPT1 (tumor protein, translationally-controlled 1)
- RPL30 (ribosomal protein L30)
- RPL19 (ribosomal protein L19)
- RPLP2 (ribosomal protein lateral stalk subunit P2)
- RNF213 (ring finger protein 213)
- H1-0 (H1.0 linker histone)
- RPL36AL (ribosomal protein L36a like)
- B2M (beta-2-microglobulin)
- LOC112694756 (uncharaterized LOC112694756)
- RPS29 (ribosomal protein S29)
- SASH1 (SAM and SH3 domain containing 1)
- RPS11 (ribosomal protein S11)
- COX4I1 (cytochrome c oxidase subunit 4I1)
- HMGB1 (high mobility group box 1)
- RBM25 (RNA binding motif protein 25)
- RPS27A (ribosomal protein S27a)
- PSMA7 (proteasome 20S subunit alpha 7)
- HSPD1 (heat shock protein family D (Hsp60) member 1)
- RPS12 (ribosomal protein S12)
- PFN1 (profilin 1)
- CNTNAP2 (contactin associated protein 2)
- RPS25 (ribosomal protein S25)
- CHCHD2 (coiled-coil-helix-coiled-coil-helix domain containing 2)
- NAP1L1 (nucleosome assembly protein 1 like 1)
- COX6C (cytochrome c oxidase subunit 6C)
- UBB (ubiquitin B)
- RPL31 (ribosomal protein L31)
- RPL17-C18orf32 (RPL17-C18orf32 readthrough)
- RPL12 (ribosomal protein L12)
- ARL6IP1 (ARL6 interacting reticulophagy regulator 1)
- UBA52 (ubiquitin A-52 residue ribosomal protein fusion product 1)
- RPL35A (ribosomal protein L35a)
- EIF5B (eukaryotic translation initiation factor 5B)
- STAT1 (signal transducer and activator of transcription 1)
- PKM (pyruvate kinase M1/2)
- MKI67 (marker of proliferation Ki-67)
- TMSB4X (thymosin beta 4 X-linked)
- RPLP0 (ribosomal protein lateral stalk subunit P0)
- PABPN1 (poly(A) binding protein nuclear 1)
- DEK (DEK proto-oncogene)
- RPL34 (ribosomal protein L34)
- RPL7A (ribosomal protein L7a)
- KCNB2 (potassium voltage-gated channel subfamily B member 2)
- IGFBP5 (insulin like growth factor binding protein 5)
- PRRC2C (proline rich coiled-coil 2C)
- RPS23 (ribosomal protein S23)
- TUBB4B (tubulin beta 4B class IVb)
- SCG2 (secretogranin II)
- TXNRD1 (thioredoxin reductase 1)
- RAD21 (RAD21 cohesin complex component)
